Organism: Mus musculus
Source: Enrichr library RNA-Seq Disease Gene and Drug Signatures from GEO
Set type: genes differentially expressed between conditions of a GEO RNA-seq study
Resource: http://www.ncbi.nlm.nih.gov/geo/

Up-regulated or higher (496):
Eno1, Dll3, Midn, Usp22, Slc38a1, Tubb5, Plat, Rbbp4, Ehmt2, Eif3c, Fxyd6, Prrc2b, Sema5b, Scrn1, Rps3, Nnat, Galnt2, Atxn10, Ddx5, Mtss2, Chd9, Acsl3, Ddah1, Clip3, Aco1,
Ddx17, Gm9843, Mbtps1, Rpl3-ps1, Ipo5, Cyp51, Ube2i, Hnrnpa0, Phgdh, Numa1, Supt6, Ubr4, Cct7, Notch1, Xpnpep1, Fads1, Rps4x, Gtf3c1, Zswim8, Ctnnb1, Gnai2, Kif1b, Gm7536, Ube3b, Rpsa,
Acin1, Sox8, Dll1, Rpl19, Cd81, Rps8, Ttyh3, Srebf1, Gnb1, Dbn1, Fdft1, Eef1g, Sall1, Clstn1, Pa2g4, Kif13a, Etv5, Garem2, Kpnb1, Eif3h, Dnmt1, Epn1, Atp5f1a, Atp1b2, Prpf19,
Trpc4ap, Scd1, Rere, Wbp2, Rack1, Lss, Slc8a2, Anapc5, Calr, Kif1a, Dpysl3, Got2, Iars1, Flnb, Pgam1, Dhcr7, Ptov1, Mapk8ip3, Ewsr1, Crmp1, Slc22a17, Zc3h7b, Atxn2l, Ppp2r1a, Ssrp1,
Cct3, Plxnb1, Ptbp1, Wdr6, Epb41, Cdc37, Rpl8, Arf1, Tpm3, Supt5, Clcn6, Phb2, Rpl3, Ppp4r1, Arf3, Hmgcs1, Mtcl2, Fth1, Rnf187, Rangap1, Ttyh1, Gm10175, Agap3, Pip4k2b, Nop56,
Zfp740, Rps5, Stmn1, Sf3b2, Vcp, Mybbp1a, Pebp1, Brinp2, Ldlr, Xylt1, Smarca4, Dclk2, Dgcr2, Rpl11, Ap3d1, Pcyt2, Astn1, Ilf3, Bahcc1, H3f3b, Mat2a, Idh1, Ccnd1, Aars1, Nxf1,
Csnk2b, Acox1, Vars1, Slc6a1, Dip2b, Add1, Mest, Rps12, Copa, Selenow, Gm7336, Spen, Cdk4, Oxa1l, Nlgn3, Adgrl1, Hsp90ab1, Dctn1, Myo10, Sf1, Wscd1, Sptan1, Notch2, Tuba1a, Ptms,
Eif3f, Apobec3, Mtch1, Cs, Mlf2, Huwe1, Ncan, Glg1, Dbi, Aldoc, Psap, Serinc5, Safb, Sqle, Phldb1, Tubb2b, Mprip, Fkbp1a, Olig1, Uba1, Ddr1, Atp6v0c, Tln1, Pea15a, Aplp2,
Erdr1x, Rps9, Rpl18, Man1b1, Ap2a1, Tmem63b, Elovl5, Eif3d, Cenpb, Ubap2, Eif4g1, Tubb2a, Galnt10, Srcap, Fasn, Btg2, Rcc2, Gnb2, Tmbim6, Vdac1, Vim, Cavin1, Cdk2ap1, Aco2, Arhgef4,
Ppp1r15b, Rps6-ps4, Bcan, Prpf8, Dctn2, Fkbp4, Ndrg2, Rpl32, Ddb1, Sf3b3, Rpn2, Eif3l, Sars1, Acat2, Rpl10a-ps1, Igfbp3, Adgrb1, Marcks, Ccnd3, Ap2b1, Stat3, Sparc, Atp5f1b, Ago1, Mvd,
Ubb, Akr1a1, Mlec, Pcbp2, Slc39a7, Cap1, Cspg4, Eno1b, Tsc2, Nudt3, Atp2a2, Actb, Arhgap35, Rplp0, Trim28, Marcksl1, Pfn1, Nisch, Srsf2, Gpr17, Ftl1, Ankrd11, Ckb, Maz, Rnps1,
Srgap2, Psat1, U2af2, Kdm4b, Gbf1, Tspan3, Fdps, Msn, Eif3b, Gm15459, Lamp1, Cx3cl1, Ptprs, Ctsd, Sall3, Tecr, Rplp1, Atp1a1, Mfge8, Rpl13, Fat1, Tub, Ncald, Strn4, Mmp15,
Hnrnpl, Hsd17b7, Map1a, Gpi1, Hspa8, Ncapd2, Ywhaz, Ints1, Puf60, Tuba1b, Gpt2, Rab31, Hspa9, Os9, Snrnp200, Sec16a, Dennd5a, Cadm4, Ubc, Cpsf1, Coro1c, Ntn1, Zmiz1, Smoc1, Acly,
Idi1, Setd5, Smarcc2, Ipo9, Srebf2, Ybx1, Fads2, Bltp2, Nes, Sbf1, Pcbp1, Sh3bp4, Olig2, Plxnb2, Rad23b, Akt1, Dchs1, Maged1, Ptch1, Flna, Eef2, Ptpra, Dync1h1, Rpl7a, Copg1,
Gm6311, Ywhag, Serpine2, Stard4, Rasa3, Tcf25, Rps10, Snrnp70, Pdgfra, Aldoa, Atf4, Ddx54, Med25, Acta2, Actg1, Hnrnpul1, Chtop, Trrap, Sptbn1, Rpl6, Psmd3, P4hb, Luc7l, Hmgcr, Bag6,
Anxa6, Traf4, Fgfr1, Eef1a1, Rnf10, Ctnnd1, Vdac2, Cic, Enc1, Ppp1r9b, Rpl10, Gtf2i, Glul, Hdgf, Brd2, Gnas, Grik3, Myh9, Kif21b, Ap2m1, Traf7, Rpl41, Cst3, Polr2a, Ranbp3,
Btf3, Psmd2, Evi5l, Nsdhl, Rapgef1, Ddx39b, Srrm2, Slc25a23, Amotl2, Ubap2l, Bsg, Dag1, Gcn1, Dcaf7, Eif4a1, Zcchc24, Kdm4a, Prex1, Fyn, Tpm1, Ywhaq, Map4k4, Pcdhgc3, Fkbp8, Fgfr3,
Mid1ip1, Cnn3, Cfl1, Abl1, Tnc, Rpl18a, Insig1, Cpe, Ncam1, Hip1, Prmt1, Cct5, Adgrg1, Plcg1, Cnp, Acaca, Sez6, Arid1a, Mfsd2a, Ncor2, Adgrb2, Spon1, Ppp1ca, Rps18, Gm10123,
Adcyap1r1, Sqstm1, Nlgn2, Sulf2, Lrp1, Prrc2a, Ctsb, Sdc3, Dennd2a, Aacs, Map7d1, Emc10, Pkm, Tacc2, Dhcr24, Ppp2r5d, Agrn, Chd4, Lamc1, Raly, Wiz, Capns1, Arhgdia, Rps15, Hipk2,
Hcfc1, Eif4b, Ctdsp2, Ywhae, Rpl13a, Rps2, Fscn1, Tkt, Ep400, Gm8730, Rps16-ps2, Prdx2, Slc25a3, Fto, Nav2, Sox10, Tnk2, Agpat3, Gm28437, Msmo1, Lrig1

Down-regulated or lower (494):
Tcf12, Ppid, Rock2, Pds5b, Pfn2, Vbp1, Luc7l3, Yes1, Lamp2, Tspan6, Cop1, Gm4631, Pdzd8, Galnt1, Pcdh11x, Pals1, Gemin4, Zfp942, Zfr, Ash1l, Slc25a36, Aspm, Caprin1, Zfp945, Nasp,
Rpl36a, 6820431F20Rik, Ythdf3, Lnpep, Map2, Zfp281, mt-Nd5, H2az1, Zfp91, Myef2, Hsp90aa1, Rps12-ps3, Trpm7, Pbrm1, G3bp2, Kpna3, Dnajc3, Nedd4, Rbm39, Zfp157, Tmed7, Tpt1, Fcho2, Rbm3, Fermt2,
Rpl30, Gm12191, Klhl24, Magt1, Fabp7, Erbb4, Zbtb41, Ranbp2, Trnt1, Zfp292, Atrx, Nucks1, Anp32e, Eif1ax, Celf2, Usp9x, Gls, Bltp1, Gm10163, Kpna4, Rpl23a, Nrxn1, Eif2s3x, Ppp3ca, Kdm5a,
Wdr26, Ptn, Tpm4, Nfib, Gmfb, Chm, Tm9sf3, Nckap1, Ptbp2, Naa50, Abhd17b, Smc1a, Cyria, Atp6-ps, Mtpn, Zfp24, Trim23, Rb1cc1, Zfp260, Ddx46, Cdc50a, Ppia, Sox4, Asph, Setx,
Bzw1, Peli1, Med13, Hnrnpa2b1, Bche, Hdac2, Paip2, Gm29216, Dzip3, Rab5a, Ppp1cb, Ankrd12, Vps41, H3f3a, Pank3, Gpm6b, Tra2b, Gpbp1, Srp54b, Nipbl, Mkln1, Pik3r1, Ptma, Gm28438, Cdc42bpa,
Atp5pb, Tnks2, Eif3a, Acap2, Fnbp1l, Rpl22, Lcorl, Dnajb6, Ccdc88a, Rlim, Myo9a, Ipo7, Lims1, Yme1l1, Rab6a, Ppp4r2, Tpt1-ps3, mt-Co3, Eif2s2, Rc3h2, Elovl6, Zkscan8, Plod2, Cops2, Crbn,
Cenpe, Gm17131, mt-Nd2, Hnrnpr, Ids, Tcea1, Man1a2, Capza2, Mrps33, Mrps14, Steep1, Ddx3x, Srek1, Ap3s1, Nadk2, Uqcrb, Adam10, mt-Cytb, Ltn1, Senp6, Taok1, Itgb1, Ttc3, Sumo2, Dmtf1,
Ccdc47, Rps24, Stag2, Top1, Slc35f1, Eprs1, Ube2k, Gm5641, Sub1, Erbin, N4bp2l2, Cpsf6, Picalm, Ugdh, Zranb2, Stx7, Cdc27, Npm1, Nova1, Pten, Psip1, Tmem106b, Apc, Abce1, Eloc,
Nxt2, Gria2, Ednrb, Cnot6l, Gm21092, mt-Atp8, Myo5a, Calm1, Itgb8, Cald1, Dhx36, Tbc1d15, Rpl39, Ccar1, Tnpo3, Kif15, Klhl13, Abcb7, Sec62, Lrrc58, Purb, Phf6, Atp13a3, Trim24, Rpl31,
Nuf2, Hsp90b1, Smarca5, Prpf4b, Rrm1, Eif3e, Tcf4, Sema3a, Zfp871, Ppfibp1, Polr3k, Zfp644, Fzd3, Fxr1, Rab14, Abcd3, Kif5b, Kifap3, Kif11, B230219D22Rik, Rpl34, Srsf10, Cltc, Gpcpd1, mt-Nd6,
Rpl23, Ccng1, Rpl21, Rap1a, Lhfpl3, Rps2-ps10, Bmpr2, Mybl1, Hnrnpa1, Ube2d3, Dek, Tmco1, GM20388, Rbm25, Clasp2, Tmem47, Mbnl1, Zdhhc2, 2510009E07Rik, Tspan12, Zfp397, Gm15500, Mmp16, Col11a1, Hnrnph1,
mt-Nd4, Nucleolin, Cul5, Hnrnpa3, Rab1a, Selenot, Rsf1, Zfp60, Smc3, Fndc3a, Rhobtb3, Ola1, Creb1, Actr2, Pcm1, Sh3bgrl, Ptprd, Ect2, Hspa4l, Prpf40a, Gnai3, Ank2, Csde1, Hnrnpu, Nol7,
Ireb2, Idi1-ps1, Dpy19l4, Agfg1, Rev3l, Gmps, Gm28661, Atp2b1, Gria4, Ppp2r2b, Zc3h15, Ywhab, Cab39, Strbp, Nap1l1, Ap3m1, Akap11, Nop58, Rps23-ps1, Zeb2, Rps6ka3, Lin7c, Zfp146, Bmpr1a, Ktn1,
Crk, Hook3, Ppig, Ckap5, Phf3, Cacybp, Bfar, Sacs, Dmxl2, Tax1bp1, Trim33, Cox6c, Smc4, Rps29, Arih1, Gm42927, Thoc2, Rps27a, Pnrc2, Twsg1, Arhgap5, mt-Nd4l, Mib1, Ugt8a, Epha5,
Rufy3, Rpl35a, Gabpa, Rala, Tmem38b, Dld, Pafah1b1, Cdh11, Klhl7, Mbtd1, D5Ertd579e, Pik3c2a, Cbx5, Rpl22l1, Eif3j2, Btaf1, Rps3a2, Rab8b, mt-Nd1, Zfp638, Bnip3l, Fmr1, Ro60, Xpo1, Ssb,
GM15662, Rdx, Fyttd1, Mob4, Spag9, Akap9, Mef2a, Scaf11, Chd6, G2e3, Hnrnpm, Zfp26, Cul1, Mapre1, Usp34, Appl1, Qki, Zhx1, Serbp1, Pdlim5, Gpm6a, Trp53inp1, Qser1, Zbtb33, Larp4,
Sar1a, Calcrl, Dhx9, Tmem184c, Sp3, Tpr, mt-Nd3, Dclk1, Eif5, Sarnp, Bclaf1, Xiap, Dnm1l, Top2a, Arid4b, Tasor2, Canx, Kras, Selenop, Far1, Sucla2, Mtrnr2l7, Syncrip, Ugp2, Usp47,
Lars2, Neto2, Mki67, Luc7l2, Hspd1, Rtn4, Psmc6, Dmxl1, Eif3m, Ccser2, Top2b, Supt16, Gm9794, Dnaja1, Ptpn4, Bpnt2, Lix1l, Ptp4a2, Sdcbp, Vcpip1, Pdcl, Rab18, Ube3a, Sem1, Dpp8,
Sptssa, Fam13c, Ppp6c, Matr3, Acbd5, Washc4, Tnpo1, Ptbp3, Pum2, Smchd1, Mmut, Cenpf, Ppp4r3b, Tra2a, Mga, Zfp68, Arfgef1, Pclaf, Nsa2, Vps35, Hnrnph2, Tmsb4x, Golm2, Pkia, Ppp2r3a,
Mef2c, Vcan, Csnk1a1, Cntn1, Ptprz1, Jmjd1c, Gm9531, Tmem167, Hmgb1, Serinc1, Eid1, Prkd3, Cbx3, Slc39a10, Cnot6, Fau, Phip, Evi5, Rbfox2

Gene set: Miconazole Embryonic stem cells 2 hrs GSE63804
Study: GSE63804
